Set: CPC006 PC3 24H-phorbol-12-myristate-13-acetate (pma)-10.0
Species: Homo sapiens
Database: Enrichr library LINCS L1000 Chem Pert
Set type: genes differentially expressed after treatment with a drug or compound
Resource: https://clue.io/

Up-regulated or higher (141):
ABCA5, ABHD2, ABI2, ACOX3, ACSF2, ACTN2, ADCY2, ADH5, ADM, AGO2, AHNAK, AK2, AKR1C2, AKT1, ALDH9A1, AOX1, APEH, APOE, AQP1, ARHGAP28, ARHGEF3, ARID4B, ARID5B, ARPC2, ASB4,
ASCL3, ASIC2, ASPH, ASRGL1, ATF1, ATF2, ATP11B, ATP1A1, ATP2C1, ATP5F1D, ATP6V0C, ATXN10, BCL10, BCR, BICD2, BTN3A2, C1QA, C1QB, C2CD5, C6orf15, CA4, CALM1, CARMIL1, CAV1, CAV2,
CCDC106, CCDC144A, CCL17, CCL5, CCND1, CCR9, CD63, CDC42EP1, CDH3, CDHR1, CDKN2D, CEP104, CEP72, CEP76, CHD4, CHMP1B, CIB2, CLDN7, CLEC4A, CLN5, CLN8, CNPY2, CNTN1, COMMD4, CPD,
CREB3L1, CRTC3, CRY2, CRYGB, CRYGC, DEFB1, DHRS7, DIPK2B, DNAI2, DNMT3L, DPT, DST, DTWD1, DUSP22, EHD1, EMC7, EPB41L3, ERLIN1, ESR1, FBLN1, FOXI1, FOXRED2, FZD3, GATA1, GTF2H2B,
HEMK1, HLF, HNRNPH2, HNRNPH3, HOXA11, IGKC, IKZF1, JPT2, KAZN, KIRREL1, L1CAM, LAMB4, LONP2, MLN, MTERF3, NFATC3, NOP14-AS1, NOS3, NPHP4, NR3C2, OR2B2, PAX4, PHKB, PLCE1, PPARG,
PPIL2, PSIP1, PSRC1, RAD50, RAD51C, RAP1GAP, RPA2, RSU1, SNCA, SYK, TAF1A, TP53, TRAPPC3, UBE2C, UGDH, VAV3

Down-regulated or lower (58):
- AAMP (angio associated migratory cell protein)
- ADAM5 (ADAM metallopeptidase domain 5 (pseudogene))
- ADAMTS9 (ADAM metallopeptidase with thrombospondin type 1 motif 9)
- AGXT (alanine--glyoxylate aminotransferase)
- AMD1 (adenosylmethionine decarboxylase 1)
- ANKHD1 (ankyrin repeat and KH domain containing 1)
- ANXA5 (annexin A5)
- ARL1 (ARF like GTPase 1)
- ASTN1 (astrotactin 1)
- ATAD2 (ATPase family AAA domain containing 2)
- ATP2A3 (ATPase sarcoplasmic/endoplasmic reticulum Ca2+ transporting 3)
- ATP7A (ATPase copper transporting alpha)
- BABAM2 (BRISC and BRCA1 A complex member 2)
- C8orf44 (chromosome 8 putative open reading frame 44)
- CABIN1 (calcineurin binding protein 1)
- CD7 (CD7 molecule)
- CD86 (CD86 molecule)
- CDC16 (cell division cycle 16)
- CDK13 (cyclin dependent kinase 13)
- CES3 (carboxylesterase 3)
- CFLAR (CASP8 and FADD like apoptosis regulator)
- CLEC5A (C-type lectin domain containing 5A)
- COASY (Coenzyme A synthase)
- CPOX (coproporphyrinogen oxidase)
- CTTN (cortactin)
- CYBA (cytochrome b-245 alpha chain)
- DICER1 (dicer 1, ribonuclease III)
- DUSP3 (dual specificity phosphatase 3)
- E2F3 (E2F transcription factor 3)
- EIF3H (eukaryotic translation initiation factor 3 subunit H)
- ERG28 (ergosterol biosynthesis 28 homolog)
- FERMT2 (FERM domain containing kindlin 2)
- GAP43 (growth associated protein 43)
- GFI1B (growth factor independent 1B transcriptional repressor)
- GRAMD4 (GRAM domain containing 4)
- H2AC4 (H2A clustered histone 4)
- HYOU1 (hypoxia up-regulated 1)
- IKBKE (inhibitor of nuclear factor kappa B kinase subunit epsilon)
- IL6ST (interleukin 6 cytokine family signal transducer)
- KIAA0509
- LMX1B (LIM homeobox transcription factor 1 beta)
- LOC644450
- LPGAT1 (lysophosphatidylglycerol acyltransferase 1)
- LRRC41 (leucine rich repeat containing 41)
- MAPKAPK2 (MAPK activated protein kinase 2)
- NPC1 (NPC intracellular cholesterol transporter 1)
- OXLD1 (oxidoreductase like domain containing 1)
- PAICS (phosphoribosylaminoimidazole carboxylase and phosphoribosylaminoimidazolesuccinocarboxamide synthase)
- PFKL (phosphofructokinase, liver type)
- PRKACA (protein kinase cAMP-activated catalytic subunit alpha)
- PTPRC (protein tyrosine phosphatase receptor type C)
- PTPRF (protein tyrosine phosphatase receptor type F)
- QTMAN (queuosine-tRNA mannosyltransferase)
- RETREG1 (reticulophagy regulator 1)
- TMEM242 (transmembrane protein 242)
- TNIP1 (TNFAIP3 interacting protein 1)
- TOR1A (torsin family 1 member A)
- UBE3C (ubiquitin protein ligase E3C)
